Organism: Mus musculus
Source: Enrichr library HDSigDB Mouse 2021
Set type: gene signatures collected for Huntington's disease research
Resource: https://www.hdinhd.org/

Genes (17):
Ago2, Akap9, Cwc22rt1, Ddx6, Fmod, Fut9, Hnrnpu, Igfbp5, Kdm5a, Malat1, Naa15, Ppargc1a, Prpf4b, Slc13a3, Slc2a1, Syne1, Wnk1

Gene list: Genes Down-Regulated In Expression In Cerebellum Of 4 Wk SCA1 Spinocerebellar Ataxia 1 Mice GSE2867
Study: GSE2867
